Organism: Homo sapiens
Source: Harmonizome dataset LINCS L1000 CMAP CRISPR Knockout Consensus Signatures
Set type: gene perturbation
Association: gene-gene associations by differential expression of gene A following perturbation of gene B
Measurement: gene expression by L1000 assay

Increased expression (249):
FABP4, SMC1A, GNAS, XIC, FHL1, LCP1, ANXA3, FABP5, ARID4A, DNAJA3, ADH1B, RELN, TGFBR2, ATP1A2, NPIPB3, SORBS1, ADIPOQ, GPM6B, CLU, SRPX, CTSG, G0S2, MYBPC1, GPC3, OXTR,
LGALS13, GUSBP3, S100P, RTN2, TAC1, SOX11, COG7, LRRN3, HEY1, PLIN1, SYNM, MATN2, POLR2D, REEP1, ABCA8, CDH2, DMD, ITM2A, DES, ID4, ZNF721, CYP4B1, FGFR1, AKR1C2, PUF60,
CHRDL1, SPRY1, CD200, EGR3, MEOX2, TFPI, DHRS2, DNMT3A, GAPDH, PCP4, ATF3, MSX1, CCND2, MECOM, CYTL1, DKK1, STK10, DCHS1, STC2, THBS4, ZNF160, PEG10, HSPB8, GPX3, PTGIS,
CYTH1, SPARCL1, MID1, CHAC1, TTN, GSTM3, PUDP, PPARG, EMP2, LYVE1, OGN, SGCE, GGH, EIF5A, MGLL, PSMA7, GNG11, TFPI2, ABAT, PKIA, DLK1, SPTBN1, SOX17, DPT, TNNC1,
KDM6A, ELOVL2, PIK3R1, TGFBR3, ACKR3, RASSF2, BCAT1, KLK5, CIDEC, OPHN1, ELANE, RDX, PRR11, FILIP1L, TSPAN13, ACTA1, SLC26A3, GOLGA8A, CES1, TPM4, SRPX2, FBXW12, ZNF423, ACTN2, STOM,
HAUS2, ATP8B1, LAPTM4B, SCD5, MMRN1, SCGB2A1, LMO2, PCDH9, MOB4, TXNIP, ADGRG2, KLHL41, FERMT2, MEG3, CD36, MYOT, TMEM100, CFD, AREG, RPN2, TNNT1, CLDN5, PLAGL1, PTPRM, AQP1,
NRCAM, ATP9A, MYO1B, ARMCX1, ZBTB10, GTF2H3, CXCL12, TNNI1, NDUFAB1, SERPINB8, MT1M, PTGER4, PSAT1, RAB5IF, SELENOP, MPO, SMPX, ADGRL4, KRT23, CNTN1, UGCG, CDKN2C, JAM2, NAMPT, SEMA6A,
MAGEH1, FZD6, LDB3, CSRP3, AZGP1, RPL26L1, ZFP36L1, CAVIN2, PELI1, CKM, KLK7, HACD3, TIMP4, WSB1, TMBIM4, GDE1, TMEM47, CNN3, SCGB2A2, C7, TMOD1, LAMA4, CHCHD2, CPE, SCUBE2,
NOTCH2NLA, EIF1AX, PXDN, TSPYL5, LEP, EIF2S3, PROM1, MYL2, MFAP4, AKR1C1, CD34, BTG3, PDZD2, ZNF652, ALDH1A3, IL6ST, CRYAB, USP36, TRIM9, UGT2B28, F2RL1, APOB, EGFL6, PENK, MS4A3,
ATP5MG, LYPD1, VEGFD, APOA1, BEX1, HPGD, COCH, CCT2, CKS2, EFNB2, LCN2, WIF1, RPS6KA3, ITIH5, ACTG2, HBEGF, NDUFS1, CDC42, MPPED2, MYL11, NPY, NCAM1, AKAP12, TCF7

Decreased expression (248):
RPS4Y1, EIF1AY, KDM5D, COPS7A, PAK1, DDX3Y, RRS1, TMEM176B, WDR7, MUC5B, PDHX, ENO2, PDZK1IP1, XPO7, USP9Y, CD9, SLC6A8, TYMP, FGFR3, TM9SF3, CXCL9, IDO1, THY1, CTSZ, SPINT2,
GPNMB, RBM34, FBP1, CCL5, TRIB2, NDRG1, TMEM176A, MCOLN1, MYBL1, HOXB6, MAGEA3, PHLDA2, BGN, AMDHD2, SLC7A8, TSPAN4, DDAH1, NME3, MICAL2, CXCL10, AQP3, SERPINI1, SLC3A1, ARHGAP22, VEGFA,
TGFA, CLDN10, H1-2, MMP12, JCHAIN, FXYD2, DIPK1A, C1QB, TPSAB1, PTK2, DAPK1, CXCL11, YWHAH, HPCAL1, SOCS1, AGRN, SDC4, IPO13, H2BC5, PALLD, JPT2, IFIT1, HLA-DQA1, VCAM1, TOX3,
TMEM45A, NOTCH3, NELL2, CA12, RPS6KC1, SLC39A8, HOXC10, TCTA, IGSF6, QDPR, COL6A2, SDC1, HDAC9, TTTY15, PPDPF, CDH1, INHBA, CDC20, SERPINE2, PTPRO, PLA2G7, SH3BP4, TMEM158, RAP1GAP2, STEAP3,
GSE1, RNF19B, ZMIZ2, KRT16, LY96, PLXND1, EHF, KRAS, RXRA, RNASE6, CYP27B1, H2AC6, MYCL, UGT8, CCR2, NVL, COXFA4L2, PLXNB2, CCR1, IFITM1, KRT6A, DRC9, TNFRSF1A, MFHAS1, MMP1,
DEGS1, GNLY, FERMT1, DGS2, MICALL2, CHST1, MDFIC, SHB, PRKCI, FGL2, GGCT, ZNF532, AOC1, DUSP7, SCO2, AMMECR1, KCNN4, SLC2A1, CDK5RAP3, OGDHL, RGS10, MZB1, MYRF, SLC46A3, ENC1,
STC1, IL7, DEPP1, FBXO28, IMPA2, LMNA, DRAM1, SHTN1, PEX5, MLF2, KRT18, MAP7, FSCN1, PSMB5, RRAGA, PLAU, SPATA20, SH3BGRL, GAS6, EFHD2, IGFBP6, CTNND1, CXCL5, WDR13, PRKACB,
VOPP1, COL1A2, TLK2, MUC4, PIEZO1, SNX11, ZDHHC6, AMD1, ODC1, PRKY, PDGFC, LOXL1, ADGRE2, AKR7A3, AGR2, ADM, PTMS, ZNF580, CTSD, RTP4, GCA, FCER1G, ALOX5AP, DENND1B, CEL,
EIF2AK2, TNFSF13, CLEC4A, CD1A, DEPTOR, SMYD2, CD3E, GALC, HTRA1, PI3, RAPSN, ANKS1B, BHLHE41, SLC33A1, MAP3K5, FTH1, LGALS2, ZNF146, PLCL2, ATP6V1B2, CD4, FOXM1, NCOR2, TNFRSF17, C1QA,
CCN2, CLNS1A, NEO1, CREB3L1, CCL13, PKM, FOLH1B, TMEM14A, ALG8, ETHE1, PLAAT4, PAPSS1, FECH, PAEP, SERPINA1, SULF1, ELMO3, NFE2L3, KIFAP3, S100A6, PARP8, SLAMF8, TPI1

Gene set: PRAM1
PML-RARA regulated adaptor molecule 1. The protein encoded by this gene is similar to FYN binding protein (FYB/SLAP-130), an adaptor protein involved in T cell receptor mediated signaling. This gene is expressed and regulated during normal myelopoiesis. The expression of this gene is induced by retinoic acid and is inhibited by the expression of PML-RARalpha, a fusion protein of promyelocytic leukemia (PML) and the retinoic acid receptor-alpha (RARalpha). [provided by RefSeq, Jul 2008] (NCBI Entrez Gene Database, 84106)
Link: https://ncbi.nlm.nih.gov/gene/84106
